Organism: Mus musculus
Source: Enrichr library RNAseq Automatic GEO Signatures Mouse
Set type: genes differentially expressed between conditions of a GEO RNA-seq study

Up-regulated or higher (250):
Fam135a Vcam1 Tpm4 Fcer1g Ccn2 Il1rn Ly86 Noct Rps18-ps3 Cldn2 Osm Cdkn1a Adam10 Sulf2 Tax1bp3 Iqgap1 Cfi Actn1 Cxcl16 Atp8a1 Mfap4 Mal Sdc1 Pdlim7 Ctxn1
Relb Ccng1 Tnfrsf23 Anxa3 Itgam GM10800 Serpinb9 Socs2 Tgfbi Rin1 Mmp7 Clcn5 Gkn3 Flnb Sinhcaf Flrt3 Adgre1 Lpin2 Pmaip1 Rgs1 Itgav Psrc1 Ms4a7 Cldn6 Rnps1-ps
Kif26b Rtn4 Clec12a Fblim1 Mest Zwint Ltbp2 Csf3r Myo1f Inf2 Myl12b Pierce1 Gm10269 Csf1r Gm2663 Nkain1 Ddias Clec7a Itln1 Lars2 Gm8113 Cd68 Vnn1 Mmp11 Cmtm3
S100a11 Fgd6 Niban1 Kcnj15 Arhgap27 Myo3b Scd1 Ncs1 GM15662 Paqr8 Pik3r3 Cd2ap Elk3 Lgmn Rrm1 Clca3a2 Phldb2 Gm7367 Stx19 Nes Akr1cl Kirrel3 Gm13461 Hspb1 Lpar2
Ly6a Smim3 Lgals3 Zbtb7c Foxq1 Tnip3 Cyp3a13 Mcm6 Rab31 Cnih4 Tmc5 Ccl8 Procr Nfe2l2 Uba3 Nedd9 Syt12 Clu Tpm1 Ctss Ms4a6c Ccdc71l Krt7 Serpinb6b Acod1
Ncf1 Anxa10 C4b Reg2 Utp20 Lamc2 Ccl9 Col11a1 Timp1 Fgf13 Evi2a Duox2 Olfml3 Rbp1 Pld4 Hmgcs2 Cnn2 Hmgb3 Trf Slc25a24 Sgms1 Gm28438 Cilp Slc26a9 Susd1
Cxadr Fam91a1 Smarcc1 Clca3a1 Acox2 Rbpms Abcg1 Neurl1a Postn Me1 Soat1 Ctse Myof Rpl18a-ps1 Dock11 Atp6v0c-ps2 Sox4 Ca9 Mgp Nras GM10801 Pitpnc1 Rdh10 Fcrl2 Mboat1
Fcgr2b Shisa2 Mtrnr2l7 Cast Cldn4 Sesn3 Itgb6 RP24-560O24.2 Cybb C1qb Lhfpl2 Plscr1 Dusp4 Nrp1 Cd44 Ska1 Sprr1a Reg3g Thbs4 Plk2 1810009J06Rik Dpysl3 Reg3b Zyx Atp1a3
Cacnb3 Tnip1 Srgap1 Mpzl3 Mal2 Tcim Phlda3 Rap2b Gm14681 Lyz2 Lcn2 Prmt2ip Specc1 Sdcbp2 Gm7336 Gprc5a Eda2r Mpeg1 Egfr Mfap5 Igsf9 Cldn18 Phlda1 Rps2-ps10 St3gal1
Dusp16 Lilrb4a Tmem43 Chn2 Xrn2 Tmem123 Cybrd1 Plin2 Ccl6 Gcnt2 Marcksl1 Cyba Gm15899 C1qc Tes Sh3pxd2b Grhl3 Fcgr3 Gm14303 Vwa5a Cttnbp2nl Cxcl17 Lpcat4 Cfb Abca1

Down-regulated or lower (250):
Msrb1, Brsk2, Il11ra1, Nat8f1, Rab3a, Aldh1l2, Pbld2, Sycn, Vipr1, Hgfac, Slc26a6, Qdpr, Cldn10, Slc17a9, Amy2b, Tff2, Pdk2, Tmem120b, Aass, Gabra4, Klk1b3, Derl3, Klk1b5, Gcdh, H2ac19,
Dcaf11, Coq10a, Gucd1, Amy2a2, Aldoc, Slc29a3, Mccc1, Aplp1, Ivd, Try4, Deaf1, Ssx2ip, Gmppa, Selenos, Prss2, Pnlip, Dtx1, Gstk1, Col7a1, Slc38a10, Jmjd8, Gm10109, Qsox2, Sfxn2, Spmip11,
Rnase1, Cbs, Mt2, Tmem63a, Bet1, Pyy, Cela3b, Ttc7b, Os9, Galnt6, Zg16, C1rl, Tmed11, Atp13a2, Egf, Clps, Ctrl, Cel, Mt1, Lzts3, Abhd14b, Mmd2, Ttr, Fam117a, Ggh,
Pccb, Cuzd1, Itih2, Ift20, Qsox1, Tspan13, Adhfe1, Elapor1, Pnliprp2, Rap1gap, Aqp12, Tor2a, Cpa2, Glp1r, Hid1, Htatsf1, Prss53, Dpysl4, C2cd4b, Scg2, Fkbp11, Amy2a3, St6galnac4, Syt3, Dexi,
Impdh1, Nphs1, Tmed6, Macrod1, Rfng, Rpn2, Myh14, Sil1, Dusp26, Txndc11, Slc35h1, Ctrc, Orai2, Saraf, Pfkm, Ccnd1, Tpcn1, Gjb1, Sst, Krt78, Plpp5, Coq8a, Gstm2, Cpn1, Nucb1,
Aldh7a1, Itih4, Aldh1l1, Pomgnt2, Rab11fip4, Vtn, Klk1b4, Aldh4a1, Lcat, Insig1, Gnmt, Abcb6, Entpd4b, Rrbp1, Pycr1, Paip2b, Bhlha15, Sult1a1, Tmem184a, Cyp39a1, Ces1e, Kyat3, Slc6a9, Gcg, Enpep,
Cela2a, Tmt1a, Chgb, Nucb2, Serpind1, Pdia2, Pcsk2, Sostdc1, Ins2, Pdia6, Bckdk, Gatm, Cdhr2, Fads1, Trabd, Ccdc149, Amy2a1, Klb, BB114814, Ahcyl, Gadd45g, Slc38a5, Fam81a, P4hb, Slc30a2,
Prss3b, Prrc1, Acat1, Rab3d, Edem2, Creb3l1, Smpdl3a, Srpra, Pde2a, Dynll2, Entpd4, Cpb1, Rab26, Gpt, Amy2a4, Prdx4, Dlk1, Gp2, Aldh6a1, Copz2, Ssr4, Habp2, Isoc2a, Nomo1, Amy2a5,
1810018F18Rik, Fbxo31, Mccc2, Gnat2, Ero1b, Aqp8, Lcmt1, Gal, Erp27, Lgals12, Stard7, Atp2c2, Aldh1a7, Ptprn2, Prom2, Chga, Hamp2, Adamts16, Pla2g1b, Amy1, Ldlr, Gckr, Klf15, Padi2, B3galt4,
Slc39a5, Acacb, Ccpg1, Slc16a5, Tmed3, Sardh, Magt1, Sec11c, Ncald, Ggt1, Pah, Gm19065, Pcca, Susd2, Cdo1, Gls2, Clstn1, G0s2, Ttyh1, Cpa1, Slc1a3, Cela1, Klk1, Emc10, Syp

Gene list: Established Environment Carcinogenesis Set2 GSE132329 2
Study: GSE132329
